# Knock-In Pik3Ca-H1047R Mcf-10A GSE63452 1

Organism: Homo sapiens
Source: Enrichr library RNAseq Automatic GEO Signatures Human
Set type: genes differentially expressed between conditions of a GEO RNA-seq study

Up-regulated or higher (250):
PI3 GMPPA INHBA KRT16 KLK10 SVEP1 FGFBP1 ATOSB GRIP1 BMAL2 CRCT1 GSDMC SBSN PSMD4 FST TNFAIP3 LEMD1 CDH16 ITGB8 CXCL1 TMC5 IL1RN BNC1 P3H2 TNIP1
ANTXR2 TM4SF19 SOX9 ARHGEF28 SDC1 TFIP11 CDK6 POTEF SLC7A6OS KRT18 MAP3K7CL PDE2A ARG2 CES1 SERPINB13 SCEL SLC28A3 PTHLH BAK1 HRH1 KLK5 RAB27B GALK2 GALNT6 NBAS
KLK7 S100A9 SRBD1 IL1A NRP2 LAT2 CAMK1G B3GNT2 CARD6 PPP4R1 AOX1 GPC6 SPINK5 IL31RA FAM25A ELOVL1 ASB1 MACC1 SC5D CYB5R2 IRF6 NRP1 MCC PDZK1IP1 CEACAM6
CAP1 MGLL KCNMA1 PRICKLE1 WNT5A ARHGAP18 TNNT2 SLMAP KLK11 PNLIPRP3 IGFN1 SPRR1B CRYBG2 TYMP GJB5 PALM2AKAP2 SLPI SLC6A14 SEMA3A S100A8 NCKAP5 EFNB1 MET GJB2 GABRE
ADAM8 CFAP20DC KRT6B CLMP SIPA1L2 IL1B ISL1 MYO1E S100A7 C3 SULT2B1 ENTPD3 LIMA1 PELO MMP1 PTPRZ1 FUT3 ROS1 SMIM22 BIRC3 ITGA6 CSTF2 NXN CLCA2 CLIC1
EPGN NLK DLC1 ST3GAL1 SH3RF2 TPD52L2 KLK8 KRTDAP PTK6 A2ML1 NAV3 AMOTL1 CDSN RAPGEF3 MAP3K5 GPX3 ADRB2 MYH14 SOX15 BCL11B YJU2 SVIL STEAP1 MME SPRR2D
PIK3R1 KRT14 FAR2P1 SH3PXD2A EPHA4 STAMBPL1 TRIB2 DENND2D FAM167A CCBE1 C10orf55 TGFA SLC20A2 MARCHF3 KRT6A UNC13B MMP28 IGFL2 SERPINB2 MREG TLL1 TMEM92 CDH4 P2RY1 ZNF274
LYPD5 ANXA3 KRT17 PPP2R5B COL12A1 TMTC2 PVR CASP10 NALF2 PSMB7 S100A16 PANX1 MAST4 MAN2A1 COL13A1 MICAL2 XDH CXCL3 CANT1 ABCC2 RPSAP52 LRRC8C IVL PDZD2 NOD2
IL32 RGS2 TRIM16 TMCC3 TICAM1 ZNF438 PCDHGB5 FABP5 FBN2 MOK WNT7A ZNF630 HTR7 TJP2 BTN3A1 DSCAM NRG1 AKR1C3 ZBED2 POTEI DSE PLEKHG5 FGD6 NEMP2 WDR53
TRAF3IP2 PRMT5 KRT6C NCF2 CASP1 POF1B VEGFC PTPRG SNCAIP PDCD1LG2 DOCK4 STAC CYP4F11 ARHGAP29 ANKRD50 TINF2 FIGN MYO1B ERCC1 CCDC71L FLNB SERPINB7 CXCL8 COL17A1 SERPINB3

Down-regulated or lower (250):
TMEM150C, FAH, CLU, FN1, ABCA3, BACE1, ZNF736, FARP1, ONECUT3, ZNF880, LTBP3, CKB, LOXL1, NRIP3, TFDP2, STEAP2, C1orf226, FER1L4, FLNC, PDE9A, PDLIM4, CYBRD1, EPB41L1, DCLK2, ENKD1,
CCDC180, ZNF331, TMPRSS3, ZDHHC2, PHLPP2, APCDD1L, TMOD2, MPP1, USP9X, IL3RA, ENTPD2, ENO2, CENPV, RETREG1, CCDC74B, TRAPPC6A, GRAMD2A, CAMK2N2, MAOA, SRRM3, DHRS4L2, SLC25A18, MED12L, TIMP2, SMC1A,
RGS11, MND1, INSR, RNFT2, DOCK3, MT1E, CYP2U1, ZFX, TTC39A, C1orf115, ARNT2, RAB40B, APOC1, REEP2, DYSF, FOXC2, IRX2, PARD6A, NKPD1, ZNF433, CYFIP2, BMERB1, TRAF1, CD99, CERCAM,
ZNF585B, MCOLN3, RRAGD, NXPH4, MT2A, WNK2, TMEM74B, LIMD2, VWA5B2, CA11, MAGEE1, ZNF559, TMEM25, SCCPDH, IGFBP2, GJA1, FAM149A, FNDC10, CCDC74A, NAP1L5, NINL, KRTCAP3, SRPX, LTC4S, PPP2R3B,
ZNF599, PODXL2, RBBP7, THNSL2, FBLN1, SEMA3B, JCAD, HBA1, GNG11, DUOX1, PALM, FBXO17, MMP25, BDH1, CTSF, ITGAX, ST6GAL2, GNAO1, CHPT1, EDARADD, GPAT2, TRAM2, GCA, BCAS4, AP3B2,
MVB12B, PIGZ, CCDC136, P2RY8, RAB3B, MT1L, FADS1, ZNF614, FAXC, SLC29A3, SIX1, FRMD3, L3MBTL1, IFITM2, SEMA4G, ZFP82, UCHL1, ZNF569, SORT1, KATNAL2, CALHM2, TMEM98, HEG1, MANBA, PLEKHH2,
PIP5KL1, RP13-726E6.2, PDZD4, PRKX, MCF2L, NUDT11, WNT10A, ZFHX2, ID3, CARMIL2, RP11-216M21.1, ANTXR1, CRTAP, CD40, SLC27A2, BEX3, SLC35G2, HOXB6, PGGHG, FBXO6, NGEF, EPHB6, GGT7, ALDH5A1, GPR161,
SLC25A6, ACOX2, ZNF253, PACS1, NRGN, SERPINI1, GNAL, GALNT12, SUSD5, ACSF2, ZNF580, ASPNAT, DZIP1, SMARCD3, RAB36, DHRSX, ZNF93, RYR1, ZNF358, ACTA2, KBTBD11, DNAJC12, SPMAP2, DNAJC22, SLC12A7,
SLFN12, ZNF251, P4HTM, VWA5A, PLA2R1, CFH, EEIG2, KLHDC8B, NOSTRIN, IFNLR1, CELSR2, KIF7, SLC1A1, ETNK2, CST6, COL7A1, PEG10, DPYSL2, SCAMP5, COL6A1, TM7SF2, PNMA8A, LRP1, ERBB4, ZNF428,
SELENON, NELL2, JAM3, CCND2, SNCG, EML1, CRACD, ANKRD6, SLC27A6, EEF1A2, TWSG1, APLP1, DNASE2, IQSEC2, PBX1, FN3K, ELAPOR1, YPEL3, ZNF354C, ZNF229, COL6A2, CEP68, FHL1, SNTA1, TSPAN33

Study: GSE63452
